Bcr-Abl1 Decrease Atherosclerosis Coagulation GSE103908 2
Mus musculus, Enrichr library RNAseq Automatic GEO Signatures Mouse

Study: GSE103908
Set type: genes differentially expressed between conditions of a GEO RNA-seq study

Up-regulated or higher (250):
2410002F23Rik, 4833420G17Rik, 9330151L19Rik, AC149090.1, Actr5, Adam11, Adrb3, Akap8l, Anapc15, Antkmt, Ap2s1, Apcs, Apoa1, Apoa2, Apoc1, Apoc3, Apoc4, Appl2, Arglu1, Arhgap4, Arhgap45, Arhgef1, Arl6ip4, Arrb2, Atp5f1e,
Atp5if1, Atp5mf, Atp5mg, Atp5mk, Atp5pd, Atp6v0b, Atp6v1f, Bloc1s1, Bst2, Camta2, Ccdc12, Ccnl1, Ccnt2, Cep85, Chchd2, Chchd7, Chkb, Churc1, Clk1, Clk2, Clk4, Cnpy2, Cox17, Cox4i1, Cox5b,
Cox6a1, Cox6b1, Cox7a2, Coxfa4, Cst3, Ctsa, D8Ertd738e, Dctpp1, Ddx17, Dennd6b, Echdc2, Egfl7, Elob, Etfb, Ewsr1, Fam193b, Fbxl6, Fcf1, Fis1, Fuom, Gadd45gip1, Glrb, Gm10275, Gm10288, GM11518,
Gm15427, Gm29216, Gm42927, Gm7536, Gm8355, Gm8797, Gm9843, Grik5, H2-Q4, H2-Q6, Hint2, Hsd17b8, Iffo1, Il3ra, Iscu, Lmbr1l, Luc7l2, Mapk8ip3, Mdm4, Metap1d, Mgst1, Micos10, Micos13, Mif, Miip,
Mndal, Mprip, Mrpl17, Mrpl54, Mt1, Mt2, Naca, NAT6, Ncbp2as2, Ndufa1, Ndufa11, Ndufa2, Ndufa3, Ndufa6, Ndufa7, Ndufab1, Ndufb3, Ndufb7, Nlrp6, Nme2, Nrbp2, Nxf1, Oard1, Orm1, Orm3,
Otud5, Paxbp1, Pfdn5, Pfn1, Pnisr, Polr2f, Ppp1r11, Ppp4r1l-ps, Prdx5, Prpf40b, Psmb2, Psmb6, Pts, Pttg1, Rabac1, Rbm25, Rbm5, Rnaseh2c, Rpl10-ps3, Rpl10a, Rpl13a, Rpl14, Rpl17, Rpl18, Rpl18a,
Rpl19, Rpl21, Rpl23, Rpl23a-ps3, Rpl26, Rpl27, Rpl28, Rpl28-ps1, Rpl29, Rpl30, Rpl31, Rpl32, Rpl34, Rpl35rt, Rpl36, Rpl36a, Rpl37, Rpl37a, Rpl37rt, Rpl38, Rpl4, Rpl41, Rpl7, Rpl7a, Rpl8,
Rplp1, Rplp2, Rps11, Rps14, Rps15, Rps16, Rps17, Rps18, Rps19, Rps20, Rps23, Rps23-ps1, Rps24, Rps25, Rps25-ps1, Rps27a, Rps27l, Rps28, Rps3a1, Rps5, Rps6, Rps7-ps3, Rps9, Rpsa-ps10, Rsrp1,
S100a1, Safb2, Sat1, Selenow, Sem1, Serf2, Sgip1, Slc12a9, Snrnp70, Snrpd2, Sod1, Spp2, Sra1, Srek1, Srsf11, Ssr4, Stk25, Tbca, Tcirg1, Tk2, Tma7, Tmem205, Tmem259, Tnrc6a, Tomm6,
Tomm7, Tpra1, Tpt1, Trim11, Trmt1, Tspo, Txn1, Uba52, Unc119, Uqcr10, Uqcr11, Uqcrq, Use1, Vamp8, Vegfb, Vkorc1, Wfdc21, Whr1, Ypel3, Zcchc7, Zfp688, Zfp692, Zfp707, Znhit2, Znrf1

Down-regulated or lower (250):
5730455P16Rik Abca3 Abca6 Abhd15 Acacb Acly Aco1 Acsl4 Acss3 Actn4 Adam9 Adcy9 Adgra3 Adgrl2 Akr1c14 Aldh6a1 Alg10 Ap2m1-ps Api5 Aplp2 Arcn1 Arfgef1 Arhgap35 Arhgap5 Arhgef12
Arih1 Armh3 Arsb Asah2 Tat Atf2 Atic Atl3 Atp1a1 Atp2a2 Atp6v1a Bcr Bhmt1b C9 Cald1 Ccpg1 Cdh2 Celf1 Cfhr4 Chdh Chmp1b2 Cldn2 Cltc Cmtm6 Cnot1
Copa Copb1 Copb2 Cox15 Cps1 Crebl2 Crkl Csde1 Ctnnb1 Ctnnd1 Cyb5b Cyp2f2 Dag1 Dcaf1 Dcun1d4 Ddb1 Dhcr24 Dhx32 Dhx9 Dock1 Dst Ece1 Eif2s3x Eif4ebp2 Eif4g1
Eif4g2 Elovl6 Enpep Erap1 Erlin1 Ern1 Etf1 Exoc6 Fads6 Fasn Fat1 Fbxw11 Furin Gabbr2 Gak Gas2 Gask1a Gbe1 Gdap2 Gfm1 Ghitm Gid4 Glyr1 Gm13835 Gm14388
GM20425 Gmps Gnai3 Golim4 Golph3 Gpam Gspt1 Gtf2e1 Hadha Hcfc1 Heatr5b Hnrnpul1 Hsd17b7 Iars1 Igf2r Iigp1c Il22ra1 Ipo7 Isoc1 Itgb1 Itprid2 Kif13b Lactb2 Dld Lipa
Lman1 Lpin1 Man2a1 Map4 Mapk1 Marchf8 Masp1 Mia2 Mmgt1 Mme Mmp14 Mmut Mtmr9 Mttp Myo1e Myo1d Nadk Nadk2 Nckap1 Ndst1 Nedd4 Nfic Nfix Notch2 Ntrk2
Nudt12 Ogdh Osbp Oxr1 Oxsm Oxsr1 Pacsin2 Paics Paip2b Parva Pcca Pcx Pcyox1 Pcyt1a Pdha1 Pik3ap1 Pitrm1 Pja2 Pklr Pls3 Pnpla8 Ppp1cb Ppp1ccb Ppp6r1 Prkacb
Prkar2a Prpf8 Prps1l3 Prxl2c Psmd1 Pstpip2 Ptges3-ps Ptpn11 Ptprf Ptprg Pum1 Pygl Rab10 Rab1a Rab21 Rassf3 Rcbtb1 Rmdn2 Rnf125 Robo1 Cd36 Scd1 Sdha Sec14l4 Sec23a
Sec23b Sec31a Sh3bgrl2 Siae Slc25a13 Slc25a23 Slc26a1 Slc35e1 Slc39a9 Slc6a6 Sntb1 Snx9 Sorbs1 Sos1 Spin1 Spop Srebf2 Srp54a Srpra Ston1 Stt3b Tbc1d8b Tbcel Me1 Thap12
Tm9sf2 Tm9sf3 Tm9sf4 Tmed2b Tmem64 Tnpo1 Trappc11 Tshz1 Uba1 Uevld Ugp2 Unkl Usp25 Usp5 Usp9x Vcl Vcp Vps13c Vps35 Washc5 Yme1l1 Ywhag Zbtb7a Zdhhc5 Zmpste24
